# GSE176008 0 V 2 AZACITIDINE HUMAN

Organism: Homo sapiens
Source: Enrichr library RummaGEO DrugPerturbations 2025
Set type: genes differentially expressed after treatment with a drug or compound
Resource: https://rummageo.com/

Up-regulated or higher (1549):
AASS, ABHD17B, ABI2, ABL1, ABLIM1, ACAA2, ACAD8, ACBD7, ACD, ACOD1, ACP6, ACTA1, ACTC1, ACTN1, ACTN3, ACVR2B, ADAD2, ADAM22, ADAMTS12, ADAMTS14, ADAMTS20, ADAMTSL1, ADCY1, ADCYAP1R1, ADGRA1,
ADGRA3, ADGRB2, ADGRB3, ADGRL2, ADGRL3, ADGRV1, ADH5, ADO, ADRA2B, ADSS2, AFAP1L2, AGO1, AHCY, AHCYL2, AIF1L, AJUBA, AKR1A1, AKT3, ALDH2, ALDH3A2, ALDH7A1, ALPG, AMACR, AMBP, AMER1,
AMOTL2, ANAPC1, ANK2, ANK3, ANKRD24, ANKRD28, ANKRD29, ANKRD6, ANKS6, ANO4, ANO5, ANTXR1, AOX1, AP1M2, AP1S1, APOE, APP, AQP4, ARC, AREG, ARF3, ARFGEF1, ARFGEF3, ARHGAP32, ARHGAP44,
ARHGAP45, ARHGAP8, ARHGEF10, ARHGEF10L, ARHGEF11, ARHGEF16, ARHGEF17, ARHGEF26, ARHGEF35, ARHGEF4, ARHGEF5, ARL2, ARL3, ARL5B, ARMC9, ARNT2, ARPP19, ARSL, ART5, ARTN, AS3MT, ASPHD2, ASPNAT, ASRGL1, ATCAY,
ATP10A, ATP13A2, ATP1A2, ATP2A2, ATP5F1A, ATP6V1G2, ATP8A1, ATXN10, AXIN2, B3GALT5, B3GAT1, B4GALNT3, B4GALT4, BACH2, BAG4, BAIAP2L1, BAK1, BASP1, BCAM, BCAS4, BCL11B, BCL9, BCR, BDH2, BEND3,
BEND4, BEND5, BFAR, BICDL1, BICDL2, BLACAT1, BLMH, BMAL2, BMP7, BMS1, BOD1, BOK, BPHL, BRAT1, BRINP1, BRSK1, BRSK2, BSCL2, BTBD2, BTBD3, BUB1B-PAK6, C12orf75, C14orf132, C18orf54, C19orf33,
C1orf210, C1QTNF1, C1QTNF4, C1R, C1S, C2CD4C, C2orf15, C2orf72, C4orf46, CA10, CA14, CA7, CA9, CABLES1, CABYR, CACHD1, CACNB1, CACNG4, CADPS, CADPS2, CALD1, CAMK2G, CAMKK2, CAMKV, CAMSAP2,
CAND1, CAPRIN1, CARMIL1, CARMIL2, CASD1, CAVIN1, CAVIN4, CBL, CBX1, CBX2, CC2D2A, CCDC169, CCDC181, CCDC6, CCDC74A, CCDC74B, CCDC92B, CCM2L, CCNB1IP1, CCNC, CCNJL, CCT3, CCT4, CCT5, CD24,
CD320, CD74, CD81, CD9, CDC123, CDC50B, CDCA7, CDCA7L, CDH15, CDK2AP1, CDO1, CDON, CDR2L, CECR2, CELSR3, CENPVL1, CENPVL2, CENPVL3, CEP131, CEP170B, CERK, CERS6, CFAP298, CFAP91, CFAP95,
CFC1, CFDP1, CGN, CGNL1, CHD4, CHD8, CHDH, CHEK2, CHKA, CHML, CHMP2B, CHN1, CHRNA4, CHRNA5, CHST13, CHST14, CHST15, CHST3, CHST4, CHST6, CKAP4, CKB, CKMT1A, CKMT1B, CLCNKA,
CLDN12, CLDN3, CLDN6, CLDN7, CLIC4, CLSTN1, CMTM4, CNIH4, CNKSR2, CNKSR3, CNMD, CNN1, CNN2, CNN3, CNTN1, CNTNAP2, CNTNAP3, CNTNAP3C, COBL, COL14A1, COL26A1, COL27A1, COL4A2, COL8A2, COL9A1,
COQ5, CORO2A, COX11, COX7C, CPE, CPNE3, CPNE7, CPSF6, CPT1C, CRABP2, CRIP3, CRIPTO, CRIPTO3, CRISPLD2, CRMP1, CROCC, CRYBG1, CRYBG2, CSNK1E, CSNK1G2, CSTF3, CTDSPL2, CTNNB1, CTNND2, CTSV,
CTTNBP2NL, CYB5R2, CYBA, CYP26A1, CYP2S1, CYP39A1, CYYR1, DACH2, DAG1, DAZAP1, DAZL, DBN1, DBNDD1, DBNDD2, DCAF12L2, DCLK1, DCPH1, DCTN1, DCX, DDAH1, DDR1, DDX25, DENND1C, DENR, DESI2,
DFFA, DGKK, DIAPH2, DIPK1B, DIRAS1, DKK3, DMAC1, DMKN, DMRTA1, DNAAF2, DNAAF3, DNAJB5, DNAJC10, DNAJC18, DNM1, DNMT3A, DNMT3B, DOCK6, DOK4, DPH5, DPPA2, DPPA4, DPY19L3, DPY19L4, DPY30,
DPYSL2, DPYSL3, DPYSL5, DRAXIN, DROSHA, DSE, DSG2, DSPP, DST, DSTN, DTX4, DUS2, DUSP16, DUSP9, DYRK2, DZANK1, DZIP1, DZIP1L, E2F5, EARS2, EBPL, ECEL1, ECHS1, ECRG4, EDNRA,
EEF1G, EFEMP1, EFNB2, EFNB3, EFR3B, EFS, EHD4, EHMT1, EHMT2, EIF3E, EIF3L, EIF4B, EIF4G3, ELP2, EMB, EMILIN3, EML4, ENAH, ENPP1, ENPP5, ENTR1, EPB41L2, EPB41L4B, EPB41L5, EPHA1,
EPHA4, EPHB2, EPHB4, EPS8L2, ERBB2, ERC2, ERCC2, ERGIC1, ERICH5, ERRFI1, ESCO1, ESRP1, ESRP2, ESYT3, EVA1A, EVC2, EXD2, EXTL2, F11R, F2RL1, FA2H, FABP5, FAM117B, FAM124A, FAM131B,
FAM135A, FAM161A, FAM162B, FAM169A, FAM171B, FAM234A, FAM241B, FAM43B, FAM78B, FAM81A, FANCF, FARP1, FASTKD4, FAT1, FAT4, FAXC, FBLIM1, FBLN1, FBN3, FBXL19, FBXO16, FBXO17, FBXO2, FBXO21, FBXO36,
FBXO41, FBXO44, FERMT1, FGD1, FGD4, FGF13, FGF16, FGF4, FGFR1, FGFR2, FGFRL1, FHIP1A, FIBP, FIGN, FKBP10, FKBP11, FKBP3, FLNA, FLT1, FLVCR1, FMNL2, FN1, FNBP1, FNBP1L, FNDC11,
FOCAD, FOXD3, FOXH1, FOXN3, FOXO3B, FRAS1, FRAT2, FREM2, FRMD6, FSD1, FSTL1, FUT9, FXYD6-FXYD2, FXYD7, FZD5, FZD9, G3BP1, G3BP2, GABBR1, GABRA5, GABRB3, GAL3ST3, GALNT1, GALNT12, GALNT8,
GAN, GAP43, GAREM1, GARIN1B, GATD3, GCA, GCNT2, GCSH, GDF11, GIPC1, GJA1, GLDC, GLI1, GLI3, GMPR2, GNB5, GNG10, GOLGA8T, GOT2, GPC1, GPC6, GPM6A, GPR158, GPR171, GPR19,
GPR27, GPR63, GPRASP2, GPRC5B, GPRIN1, GPRIN2, GPSM1, GPX8, GRAMD1A, GRAMD1B, GRB14, GRB7, GREB1, GRHL2, GRID2, GRK3, GSDME, GSPT2, GSTP1, GSTZ1, GTF2E2, GTF2I, GTF2IRD1, GTF3C1, GTPBP3,
GYG2, HACL2, HAPLN3, HDAC9, HDGFL2, HDGFL3, HDHD5, HEATR6, HELLS, HELZ2, HES3, HEYL, HIBCH, HIF1A, HIP1, HLA-DOA, HMCN1, HMG20A, HMGA2, HMGN3, HMGN4, HMSD, HNF4G, HNRNPA0, HNRNPA1,
HNRNPA1L3, HNRNPL, HOMER1, HOMER2, HOOK2, HS3ST5, HSBP1, HSD17B4, HSPA4, HSPBP1, HSPD1, HTR1D, HTR2C, HTR3A, HTRA1, HUNK, HYAL2, ICMT, IDH1, IDO1, IFNLR1, IFT22, IFT43, IFT81, IGDCC3,
IGF2BP1, IGF2BP3, IGFBP2, IGFBP3, IGFBP6, IGFBPL1, IGSF9, IL12A, IL17RC, IL20RA, IL27RA, IMPA2, INA, INAVA, INSYN2A, INTS13, IPO5, IPO7, IQCJ-SCHIP1, IRF6, ISYNA1, ITGA3, ITGA6, ITGA7, ITGB8,
ITPR3, JADE1, JADE2, JAM3, JDP2, JPH3, KANK1, KAT14, KAZN, KCNA6, KCNB2, KCND2, KCNG3, KCNH7, KCNJ4, KCNJ8, KCNMB4, KCNQ2, KCNQ3, KCNS3, KCTD1, KCTD10, KCTD15, KCTD17, KDF1,
KDM1A, KDM2B, KDR, KIAA1549, KIAA1671, KIAA1958, KIF12, KIF17, KIF1A, KIF1B, KIF1C, KIF2A, KIF3C, KIF5C, KIF7, KIRREL1, KIRREL2, KLHL14, KLHL23, KLHL25, KLHL3, KLHL5, KLK13, KLKB1, KNOP1,
KPNA2, KRT18, KRT8, KRTAP11-1, L1TD1, LAD1, LAMB1, LAMC1, LAMP5, LANCL1, LAPTM4B, LARGE2, LARS2, LDHB, LFNG, LGI2, LHFPL1, LIAT1, LIFR, LIMA1, LIMK1, LIMS2, LIN28A, LIN28B, LLGL1,
LLGL2, LMBR1, LMCD1, LMNB2, LMTK3, LOC102724560, LONRF1, LOXL2, LOXL3, LPAR2, LPAR3, LPCAT1, LPP, LRATD2, LRIG1, LRIG3, LRP3, LRRC1, LRRC3B, LRRC61, LRRTM3, LSM4, LSM7, LSR, LUZP1,
LY6E, LYPLA1, LZTS3, M1AP, MACC1, MAD2L2, MAGED4, MAGEF1, MAGEL2, MAGI2, MAL2, MAP2K6, MAP3K9, MAP4, MAP7, MAPK8IP1, MARCKSL1, MARK1, MARVELD2, MARVELD3, MATK, MATN2, MATR3, MCCC2, MCF2L,
MCOLN2, MDFI, MDH1, MDH1B, MDH2, MDK, MEAK7, MED20, MEDAG, MEGF10, MEGF8, MEI4, MEST, METTL26, METTL3, MEX3A, MEX3C, MEX3D, MFAP2, MFGE8, MGST1, MICAL1, MINDY2, MLEC, MMACHC,
MMP16, MMP24, MMS19, MOCS1, MPG, MPP2, MPZL1, MREG, MRGPRF, MRPL10, MRPL11, MRPS26, MRPS27, MRPS30, MRPS34, MRS2, MSANTD3-TMEFF1, MSH6, MSI1, MTA3, MTAP, MTARC1, MTCL3, MTF2, MTUS1,
MTX3, MYBBP1A, MYCBP2, MYH10, MYLK, MYO10, MYO1B, MYO1E, MYOZ1, MYOZ3, MYRIP, N4BP3, NALF1, NALF2, NANOG, NAP1L1, NAP1L2, NAP1L3, NARS2, NAT10, NAT14, NAV2, NBDY, NCAM2, NCK2,
NCKAP1, NCOA3, NDST1, NDUFS5, NECTIN2, NECTIN3, NEFL, NEK8, NELFB, NES, NETO1, NEURL1B, NFXL1, NHSL3, NIPSNAP1, NKAIN1, NKD2, NLE1, NLN, NLRX1, NME2, NME3, NMNAT2, NMRK2, NOL11,
NOTCH3, NPFFR2, NPM1, NPM3, NPPC, NPY1R, NR2F6, NRG3, NRXN1, NSMF, NSUN7, NT5C3B, NTAQ1, NTF4, NTHL1, NTPCR, NUBPL, NUCKS1, NUDCD1, NUDT10, NUDT21, NUFIP1, NUFIP2, NUP155, NUP205,
NUP43, NXN, NXPH2, OCIAD2, OCLN, ODAD2, OGDHL, OLFM1, OLFM2, OLFML2A, OLFML3, OR2A7, OSBPL10, OTX2, OVOL2, P2RX2, P3H4, PABPC4L, PACSIN1, PACSIN3, PAH, PAICS, PAIP2B, PAK4, PALD1,
PANK1, PANX1, PAPSS2, PARD6A, PARG, PARM1, PARP1, PATJ, PATZ1, PAWR, PBX1, PCCA, PCDH1, PCDH18, PCDH20, PCDHAC2, PCDHB10, PCDHB11, PCDHB12, PCDHB2, PCDHB3, PCDHGB1, PCDHGB3, PCNX2, PCOLCE,
PCOLCE2, PCP4L1, PCYOX1, PDCD11, PDE10A, PDGFA, PDHB, PDIA4, PDPN, PDYN, PDZD4, PEBP1, PEG10, PELP1, PEMT, PERP, PFAS, PFKP, PFN2, PGAM2, PGAM4, PGAP1, PGM3, PHC1, PHF20,
PHF21B, PHGDH, PHKA1, PHLDB1, PHLPP1, PHYHIP, PICK1, PID1, PIK3C2A, PIMREG, PIP5K1A, PITPNC1, PKM, PKN3, PKP1, PKP2, PLA2G3, PLAAT1, PLAAT3, PLCB4, PLCD3, PLD2, PLEKHA1, PLEKHA5, PLEKHA8,
PLEKHG4B, PLEKHJ1, PLIN3, PLP1, PLPP3, PLPPR1, PLPPR3, PLSCR3, PLTP, PLXDC2, PLXNB1, PLXNB2, PM20D1, PMEL, PMF1-BGLAP, PMS1, PNMA3, PNMA8A, PNPLA3, PNPLA5, PODXL, PODXL2, POGK, POLI, POLRMT,
POMGNT1, POPDC1, POPDC3, POU2AF3, POU5F1, PPARGC1B, PPFIBP1, PPIC, PPL, PPM1E, PPM1J, PPP1CC, PPP1R14A, PPP1R1A, PPP2R1A, PPP2R3B, PPP4R4, PRDM14, PREX2, PRIMA1, PRKAA2, PRKCZ, PRKD2, PRKD3, PRKG1,
PRMT1, PRPF40B, PRR35, PRRC2B, PRRX2, PRSS16, PRSS8, PSIP1, PSMA3, PSPH, PSRC1, PTDSS2, PTGES2, PTGFRN, PTGIS, PTK7, PTPN12, PTPN13, PTPN21, PTPRA, PTPRD, PTPRS, PTPRU, PWWP2A, PXYLP1,
PYGL, QARS1, QPCTL, QSER1, QSOX1, QTRT2, RAB11FIP4, RAB15, RAB19, RAB31, RAB39A, RAB3B, RAB3D, RACK1, RALA, RALGAPA2, RALGPS1, RALGPS2, RAMP3, RARRES2, RASGEF1A, RASL12, RASSF3, RAVER2, RBBP9,
RBFOX2, RBM47, RBPJ, RBPMS, RBPMS2, RCAN2, RCAN3, RCC2, RCN1, RCN3, RECK, RETREG1, RFX8, RGMB, RGPD6, RGS7BP, RHBDF2, RHBDL1, RHOD, RHPN1, RIC8B, RIMBP3, RIMS2, RIMS4, RITA1,
RND2, RNF125, RNF150, RNF157, RNF168, RNF7, RNFT2, ROBO3, RORA, RPAP1, RPL13A, RPL15, RPL17-C18orf32, RPL22, RPL37A, RPL4, RPL5, RPL7A, RPRD1A, RPRM, RPRML, RPS10, RPS14, RPS18, RPS5,
RPS9, RPSA, RPSA2, RRAS2, RRP9, RTKN, RTKN2, RTN4R, RTP1, RUVBL2, RWDD2A, RYR1, RYR2, S100A9, S100PBP, S1PR3, SACK1B, SACK1G, SALL2, SALL4, SAMHD1, SARS2, SASH1, SBF2, SBK1,
SCAMP1, SCAMP5, SCAPER, SCARA3, SCG3, SCN5A, SCN8A, SCNN1A, SCO1, SCT, SDC2, SDC4, SDHC, SDK1, SEC11A, SEC23A, SELENOW, SEMA3F, SEMA4C, SEMA6A, SEMA6B, SEPHS1, SEPTIN10, SEPTIN3, SEPTIN9,
SERBP1, SERF1A, SERPINA5, SERTAD4, SERTM2, SET, SEZ6L2, SGCB, SGCE, SGPL1, SGSM1, SGSM2, SH3BP1, SH3BP4, SH3D19, SHISA6, SHISAL2B, SHROOM3, SIGIRR, SINHCAF, SIX4, SIX5, SLC12A2, SLC12A9, SLC16A14,
SLC19A3, SLC22A15, SLC22A3, SLC23A1, SLC25A10, SLC25A22, SLC25A29, SLC25A4, SLC29A2, SLC33A2, SLC35F1, SLC35F2, SLC35F3, SLC37A3, SLC38A1, SLC39A1, SLC39A10, SLC39A14, SLC45A1, SLC4A11, SLC5A6, SLC75A1, SLC7A10, SLC7A3, SLC7A8,
SLITRK3, SLX4IP, SMARCA1, SMARCC1, SMARCD1, SMTNL2, SMURF2, SMYD5, SNAP91, SNCG, SNN, SNRPA, SNRPD2, SNRPN, SNX18, SNX7, SOBP, SOWAHC, SOX11, SOX2, SOX8, SPAG7, SPATA17, SPATA6, SPEG,
SPIN3, SPINDOC, SPINT1, SPINT2, SPNS1, SPSB1, SPTAN1, SPTBN2, SPTSSB, SRD5A1, SRFBP1, SRPK2, SSB, SSTR1, ST14, ST8SIA2, ST8SIA3, STARD7, STAU2, STBD1, STEAP1, STEAP2, STK36, STON1, SULF1,
SUPT3H, SV2A, SVIL, SWI5, SYNE2, SYNGR3, SYNJ2BP, SYPL2, SYT1, SYT10, SYT13, SYT14, SYT17, SYT4, SYT6, SYT9, TACC2, TACR3, TAGLN3, TANK, TAOK1, TATDN1, TBC1D1, TBC1D16, TBC1D32,
TBC1D8, TBCB, TBKBP1, TC2N, TCERG1L, TCF7L2, TCOF1, TCTN2, TDRP, TEAD2, TEAD3, TEDC2, TENT5B, TERF1, TERT, TESMIN, TET1, TFAP4, TFCP2, TFCP2L1, THAP4, THAP9, THRB, THSD7B, THY1,
THYN1, TIA1, TINAGL1, TJP1, TLCD5, TLE1, TLE6, TLL1, TLN2, TM2D2, TM4SF18, TMC7, TMEM125, TMEM132A, TMEM132D, TMEM151B, TMEM160, TMEM178B, TMEM179, TMEM184B, TMEM200A, TMEM200C, TMEM215, TMEM254, TMEM67,
TMEM92, TMEM98, TMPRSS11E, TMPRSS2, TMT1B, TMTC3, TMTC4, TNFRSF11A, TNNT1, TNPO3, TNRC6A, TOM1L1, TOMM20, TOP2B, TOP6BL, TPBG, TPCN2, TPD52, TPM2, TRABD2A, TRABD2B, TRAF3IP2, TRAF4, TRAM1L1, TRAP1,
TRIB1, TRIM16, TRIM2, TRIM28, TRIM37, TRIM46, TRIM6-TRIM34, TRIM71, TRIML2, TRMU, TRNP1, TRPC1, TRPV4, TRUB1, TSPAN33, TSPAN4, TTC19, TTC23, TTC9, TTLL6, TTYH1, TUB, TUBA1A, TUBB2B, TULP1,
TUSC3, TWF2, TYRO3, UACA, UBE2D1, UBE2E2, UBE2QL1, UBE3D, UBTD2, UBXN2B, UCHL1, UGP2, UGT3A2, UGT8, UNC119, UNC13A, UNC13B, UNC5D, UNC79, UNG, UQCC1, URB1, USO1, USP22, USP28,
USP44, USP46, USP54, UST, VANGL2, VAT1L, VCAN, VDAC1, VEPH1, VIPR1, VKORC1, VRTN, VWDE, WDFY2, WDFY3, WDR3, WDR54, WDR77, WFDC2, WIPF3, WNK3, WWC1, WWC2, WWTR1, XKR6,
XKR8, XPO1, XPO5, XRN2, XTBD1, XXYLT1, XYLT2, YAP1, YARS2, YEATS2, YWHAE, YWHAQ, YWHAZ, ZBTB24, ZBTB39, ZBTB46, ZBTB8A, ZBTB8B, ZBTB9, ZC3H7B, ZDHHC15, ZDHHC22, ZDHHC23, ZFP14, ZFP57,
ZFP82, ZFR2, ZFYVE9, ZIC3, ZMAT4, ZMYM1, ZMYM4, ZNF101, ZNF114, ZNF121, ZNF134, ZNF138, ZNF146, ZNF154, ZNF195, ZNF219, ZNF253, ZNF260, ZNF280B, ZNF281, ZNF286A, ZNF30, ZNF320, ZNF334, ZNF365,
ZNF367, ZNF385D, ZNF397, ZNF398, ZNF426, ZNF443, ZNF462, ZNF48, ZNF483, ZNF496, ZNF525, ZNF532, ZNF551, ZNF587B, ZNF589, ZNF607, ZNF610, ZNF614, ZNF616, ZNF625, ZNF627, ZNF660, ZNF675, ZNF677, ZNF678,
ZNF681, ZNF691, ZNF695, ZNF708, ZNF711, ZNF714, ZNF721, ZNF724, ZNF738, ZNF74, ZNF770, ZNF775, ZNF813, ZNF814, ZNF836, ZNF853, ZNF883, ZNF92, ZNF93, ZSCAN10, ZSCAN18, ZXDB, ZYG11A, ZYX

Down-regulated or lower (551):
ABCA7, ABCB10, ABCC5, ABHD3, ACD, ACKR1, ACKR2, ACSL6, ADCY7, ADD1, ADGRE3, ADIPOR2, AFTPH, AGPAT3, AHSP, ALAD, ALLC, ALOX12, AMFR, AMHR2, AMPD1, AMPD3, ANK1, ANKH, ANKLE1,
ANKRD12, ANKRD13A, ANKRD18B, ANXA2R, AP5Z1, APOBEC3C, APOL1, APOL3, APPL2, AQP3, AQP9, ARAF, ARK2N, ARL2BP, ART4, ASAH1, ASAP1, ASB8, ASIC4, ASXL1, ATF3, ATF6B, ATG4A, ATP11B, ATP5F1E,
ATP6V0A1, ATP6V0E1, ATP7A, B2M, BBIP1, BEST3, BLVRB, BORCS7, BPGM, BROX, BTBD19, BTG2, C11orf21, C2CD2L, C5AR1, C6orf89, CA3, CA8, CACNA2D4, CBX6, CCDC32, CCDC69, CCL13, CCL4, CCM2,
CCND3, CCNL1, CCNL2, CCP110, CCRL2, CD163L1, CD164, CD247, CD300C, CD300LB, CD44, CD58, CD80, CDC27, CDC42, CDC42EP4, CDK5RAP2, CDKN2B, CDKN2C, CFAP251, CFAP58, CFLAR, CHST11, CISH, CMAS,
CMPK1, CMPK2, CNOT6, COL6A5, COMMD3, COMMD3-BMI1, CORO1C, COX7A2L, CPED1, CPM, CPOX, CPQ, CRADD, CRB1, CREBRF, CREG1, CRISP3, CRYM, CSPP1, CTSB, CTSD, CTSL, CTSS, CTSZ, CWC25,
CYB5R1, CYBB, CYBRD1, CYP3A5, CYRIA, DAZAP2, DCAF11, DCAF6, DCLRE1B, DCTN3, DDHD1, DDHD2, DDI2, DDIT3, DDX3X, DENND2D, DGAT1, DNAJA4, DOK2, DPEP2, DPF3, DRAM1, DUSP28, DYRK3, EDEM1,
EGFL8, EGLN1, EHBP1L1, ELF4, ELOF1, EMILIN2, EMP3, ENDOD1, EPC1, EPG5, EPM2AIP1, EPOR, ERC2, ERMAP, ERN1, EXOC8, EZH1, FAH, FAM117A, FAM53B, FAXDC2, FBXL3, FCGR2A, FCGR3B, FERMT3,
FLCN, FNIP1, FOXN2, FRRS1, FTCD, FTH1, GAB3, GABPB2, GADD45A, GALNT10, GALNT6, GAS2L1, GATA1, GBGT1, GCLM, GDF15, GDF2, GDPD5, GFI1B, GFUS, GGNBP2, GLCE, GNG2, GNG5, GNPTG,
GPATCH11, GPR15, GPR183, GPSM2, GRAP2, GSTK1, GSTO1, GTF2H1, GYPB, GYPC, GYPE, H1-0, HAGH, HBD, HCFC2, HDAC6, HELQ, HEMGN, HEPACAM2, HERPUD1, HES6, HMGB2, HMOX1, HNF1A, HP1BP3,
HTRA2, ICAM2, ICAM4, IDS, IFIT2, IFIT3, IFITM10, IGF2R, IGSF6, IKBKG, IKZF1, IL10RA, IL15RA, IL16, IL1R1, IL40, ILKAP, IQSEC1, IRF9, ITGB2, JAK2, JMJD6, JOSD1, KAT2B, KCNE3,
KCNN4, KCTD20, KCTD7, KEL, KIAA1586, KIF20B, KLF13, KLF6, KLF9, KLHDC8B, KLHL21, KLHL24, KMT5A, LAMTOR3, LANCL3, LBR, LCOR, LDB2, LEPROT, LGALS9, LIMS1, LIN37, LIX1L, LMO2, LNPK,
LONRF3, LRP12, LRRC8C, LXN, LYST, MAGI1, MAGIX, MAN2A2, MANSC1, MAP1LC3B, MARCHF2, MAX, MBD1, MBOAT2, MDM2, MECP2, MFAP3L, MFN1, MFSD1, MFSD2B, MFSD6, MGST3, MICALL2, MIDEAS, MIGA2,
MIMS2, MINDY4, MINPP1, MKI67, MLLT6, MLXIP, MORC3, MPC2, MRC1, MTPN, MTURN, MXD1, MYL4, MYO18A, MYO1H, NABP1, NAIP, NAPEPLD, NBAS, NCEH1, NCF4, NDRG2, NFATC2, NFIA, NHLRC4,
NIPAL2, NPL, NPRL3, NR2C2, NXF1, NXF3, NXPE4, OAT, OPTN, OR52A5, OSBP2, OTUD1, PABIR1, PAGE2B, PAQR9, PCF11, PDCD4, PDIK1L, PGPEP1, PHF1, PICALM, PIEZO1, PIGH, PIGQ, PIGU,
PIP5K1B, PKLR, PKMYT1, PLA2G4C, PLEK2, PLEKHM1, PLIN2, PLK3, PLXNA2, PMM1, PNKD, PNPLA8, POC1B-GALNT4, POLD4, POLR2A, PPIP5K2, PPOX, PPP1R14C, PPP1R9B, PPT2, PRAF2, PRDM1, PRDM11, PRDX2, PRICKLE1,
PRKAB1, PRKCSH, PROX1, PRPF18, PRR14, PRXL2A, PSMD9, PSME1, PTP4A2, PTPRC, RAB11FIP1, RAB22A, RAB7A, RAC2, RALGDS, RAP1A, RASGRP3, RCCD1, RDH10, REV3L, RFESD, RGS1, RGS10, RGS18, RGS6,
RHAG, RHBDD1, RHCE, RHD, RMC1, RNASEK, RNF145, RNF6, RPRD1B, RRAGB, RRAGC, RRP8, RSAD2, RSRP1, RTF2, RUNX1, S100A4, S100A6, SACK1A, SAFB2, SAMD9, SAR1B, SCAF11, SCARF1, SDSL,
SEC22B, SELENBP1, SELPLG, SERINC1, SGIP1, SH3BGRL2, SIRT2, SLC20A1, SLC29A1, SLC30A1, SLC30A10, SLC36A1, SLC39A3, SLC39A8, SLC43A1, SLC48A1, SLC66A1, SLC6A8, SLFN14, SMAP2, SMC4, SMIM1, SMIM29, SMIM38, SNAP29,
SNX22, SNX9, SOFU1, SOS2, SP100, SPATA31G1, SPATA9, SPTB, SPTY2D1, SQSTM1, SSX2IP, ST3GAL2, ST6GALNAC4, STAG2, STAT6, STK10, STK17A, STX18, STX1A, STXBP2, SUN2, SUPT4H1, SYCP3, SYF2, SYNE3,
SYNJ1, SYNRG, SYTL4, TAC4, TACC1, TANGO2, TAOK3, TAPT1, TAS1R1, TAS1R3, TBC1D25, TFDP1, TFR2, TFRC, TGM2, THBD, TLCD4, TLN1, TLR8, TM9SF3, TMBIM1, TMC6, TMED7-TICAM2, TMEM248, TMEM9B,
TMOD1, TMPPE, TMPRSS4, TOX4, TP53BP2, TP53INP2, TPRG1L, TREML2, TREML4, TRIM10, TRIM15, TRIM40, TRIM52, TRPV5, TSPAN14, TSPAN32, TTYH2, TUBB, TVP23B, TXNDC11, TYK2, TYROBP, UBAC1, UBL4A, UCP2,
UGT2B28, UHMK1, UNC13D, UROD, UROS, USP15, USP24, USP3, VBP1, WDR13, XK, YAF2, ZBTB43, ZCCHC8, ZEB1, ZEB2, ZFP91, ZFPM1, ZHX1, ZNF148, ZNF175, ZNF436, ZNF438, ZNF524, ZNF800,
ZSCAN22

Study: GSE176008
